TBC1D4
Homo sapiens, Harmonizome dataset LINCS L1000 CMAP CRISPR Knockout Consensus Signatures

TBC1 domain family, member 4.  (NCBI Entrez Gene Database, 9882)

Link: https://ncbi.nlm.nih.gov/gene/9882
Set type: gene perturbation
Association: gene-gene associations by differential expression of gene A following perturbation of gene B
Measurement: gene expression by L1000 assay

Increased expression (249):
USP7 RETREG1 GNAS SYNGR3 TFF1 BEX1 TSPYL5 ARPP19 RAD23B GGH SLC26A2 STMN2 THBD CA2 MGP PTGER3 SATB2 HOXC6 CA12 RGCC ENO2 SYBU SLC39A6 RCAN1 SDC2
POLG2 FLRT3 NEBL LEF1 PDZK1 CCNA2 GRIA2 SCG5 SERPINA1 USP13 ATP1A1 SFRP1 AREG TBC1D9 KIF5B ID3 DYNLL1 CHP1 UBE2S TIMM9 TFF3 ZBTB38 MAP2K6 FAM216A IFRD2
TMT1A SPRY2 VLDLR CLEC11A NUCKS1 KIF20A ARHGAP29 TICAM1 NELL2 ANP32B SYCP2 AHR PBK MSL1 MBD1 HCRTR1 SERPINB8 RGS5 TOMM20 IL6 ADH1B TNC FAM107A STUB1 GEM
WEE1 KLF4 CERS6 EIF4G1 EIF1B G0S2 FAM171A1 RGS4 OPN3 KIF14 BMERB1 H1-10 NELL1 ADCY1 CDK5R1 CEP350 SPCS1 ARL6IP5 PJA2 MEF2C CDC42 KHDRBS3 F12 ABAT CHI3L2
MEN1 THBS4 LAMB1 ABHD2 PIGP A2M ABCA3 RAD23A NUDT6 KIF2A ESR1 TWSG1 LSM5 BCL2 GNA13 EXPH5 IARS2 PTPRN2 NDUFAF3 FABP4 TOB1 CDC50A LEFTY1 SDHB NR2F2
PTBP3 CDV3 FGF13 APMAP RUFY3 SEZ6L2 MAP2K5 SIAH2 AGT MLF1 CNIH3 RFC5 PLK1 CXCL12 RGS1 HMGA1 EXOC5 PMP2 CDS1 TNNC1 FERMT2 GNAL CST3 CFAP20 PCP4
REEP1 PRPH CD200 LCMT2 SELL NETO2 RSL24D1 EMP2 RNF138 CTSZ PODXL CCDC47 SLC1A1 SUCLG2 HACD1 PER1 ERAP2 GALNT12 C1QBP FKBP5 CLIC5 LRIG1 RCN2 FOXD1 UGT2B17
COPS2 GPHN BATF3 PRR7 BARD1 OLFM1 NAA15 MAGEH1 PAM CNTN1 ACAA2 TEX2 MCL1 PXMP2 RNH1 PSD3 GMFG PTCH1 CENPF ACAT1 ASCL1 SEMA3G NRN1 BCL6 HEY1
RPL26L1 CD164 FOXA2 LAMP5 PCLAF FBXW7 CTR9 ZBTB1 SPON1 ECPAS PHYH GABRA2 S100A10 PRKCQ TASOR TYMS KCNF1 HNRNPAB C14orf132 IQCK CD27 ARID4A TSPAN5 ABI1 C3orf52
MIS12 SMS DAXX FMOD DLAT ECI2 CNIH1 TMEM260 CAPN6 LPXN SNRPE ARHGEF10 CLCA1 MTPAP CTNNA2 GNAQ NHERF1 GNAO1 DNM3 FZD7 SNAP25 TNNT1 ME2 HAUS4

Decreased expression (250):
GAPDH, CASP10, TIMM22, CSTA, AMIGO2, RPS4Y1, TNFSF10, KRT17, TNFAIP2, LCN2, TRIM29, HBB, IFI6, OLFM4, PERP, DEPP1, LPAR6, LTF, AQP3, PDZK1IP1, KRT14, CEBPA, CEACAM6, AKR1B1, ALOX5,
PPP1R3C, DAPK1, KRT5, CRISP3, ZDHHC6, MCOLN1, PDGFD, KLK10, LGALS1, RSAD2, IL1RN, S100A9, S100A2, ACP3, PLBD1, KLK11, DKK1, S100A12, TACSTD2, KRT13, RNASE1, NPL, GPNMB, TBX3, APOBEC3G,
IFITM1, PLAU, PCOLCE2, SFN, JCHAIN, ARHGEF12, HPGD, TCN1, S100A8, MXRA7, RCBTB2, GPX2, FGFR3, ACP5, BPGM, CASP2, GMPR, CEACAM1, SERPINB5, VNN1, GNLY, SLC6A8, CP, GCNT3, KRT7,
KRT6A, FST, MX2, FBLN1, MMP7, TUBB2A, SCGB1D2, LAPTM4B, GLS, IDO1, ALOX5AP, PUF60, TP63, OSBPL10, MMP2, ZNF586, FCGR3B, DLK1, GABRP, PON3, PKP1, IFIT3, PRR5, MOSPD1, EIF3D,
EIF5A, VTCN1, LGALS3, CTBP2, HNMT, CASP1, CAPG, DNMT3A, RXRA, ALAS2, EIF1AY, NPIPB3, EIF3L, RALB, FSTL1, MALL, TSPO, ASS1, CPA3, MAF, BIK, SLPI, QPCT, CLEC5A, S100P,
APOL1, CYBB, KRT23, ZNF160, DCN, NUSAP1, GPI, AKR1C3, UPK1A, SSPN, PXDN, COL4A6, F5, ZNF117, H2BC5, SLCO3A1, ISYNA1, CXCL5, HIC2, AQP1, CHST15, TRIB2, PLEKHM1, TMC5, FBN2,
CCL20, PI3, IFIT2, ENAH, CRCT1, SELENOP, LSP1, GGA1, EIF3G, CYP11A1, NKG7, ANXA4, JUP, SIGLEC1, HABP2, MXI1, H2AC6, RBM38, RELB, NOTCH2NLA, LYPD3, PTHLH, HPSE, CRYBG1, CFD,
APOBEC3C, PBXIP1, SPRR1B, KLK8, KCNMB1, ADAMTS5, VPS37B, TMEM140, SULT1C2, KIAA0930, NQO2, SDCBP, HOPX, OASL, ADIRF, GSTP1, ELF3, PLXNB2, CPM, RTP4, ACTG2, SDC4, IFITM2, HBD, ZBED2,
CCNJ, VCAM1, CXCL11, FBXW12, ALDH4A1, RUNX3, NLRP2, ATP5MF, EYA2, MARCHF8, SUPV3L1, TKTL1, SPON2, NOP53, LPCAT1, GPR87, ATP6V1E1, GLA, SERPINB3, QPRT, PLIN2, COL4A5, PACSIN2, DPP4, ID4,
STX3, PDLIM4, DAAM2, CLEC7A, GJA1, ANXA10, REXO2, FCGR2B, MPHOSPH8, CDA, IGHMBP2, NUPR1, LDOC1, CYP24A1, SLC34A2, CCN3, CLDN10, POLR2J2, CRISPLD2, TUFT1, COL5A1, GLUD1, AGTR1, COCH, KRT16
